# HTT-ATXN2 Shared Co-Expressed Genes In HD-associated Brain Region PMID29249939

Organism: Mus musculus
Source: Enrichr library HDSigDB Mouse 2021
Set type: gene signatures collected for Huntington's disease research
Resource: https://www.hdinhd.org/

Genes (76):
- Prep (prolyl endopeptidase)
- Cul1 (cullin 1)
- Dvl1 (dishevelled segment polarity protein 1)
- Gak (cyclin G associated kinase)
- Ap3d1 (adaptor-related protein complex 3, delta 1 subunit)
- Ruvbl2 (RuvB-like AAA ATPase 2)
- Arhgef11 (Rho guanine nucleotide exchange factor 11)
- Atg13 (autophagy related 13)
- Slc25a11 (solute carrier family 25 (mitochondrial carrier oxoglutarate carrier), member 11)
- Entpd4 (ectonucleoside triphosphate diphosphohydrolase 4)
- Cdk16 (cyclin dependent kinase 16)
- Psmd3 (proteasome (prosome, macropain) 26S subunit, non-ATPase, 3)
- Smarca4 (SWI/SNF related, matrix associated, actin dependent regulator of chromatin, subfamily a, member 4)
- Uba1 (ubiquitin-like modifier activating enzyme 1)
- Hmg20a (high mobility group 20A)
- Ahsa1 (AHA1, activator of heat shock protein ATPase 1)
- Plekhm2 (pleckstrin homology and RUN domain containing M2)
- Mapk8ip2 (mitogen-activated protein kinase 8 interacting protein 2)
- Klhdc3 (kelch domain containing 3)
- Pin1rt1 (peptidyl-prolyl cis/trans isomerase, NIMA-interacting 1, retrogene 1)
- Hmga1 (high mobility group AT-hook 1)
- Fbxw5 (F-box and WD-40 domain protein 5)
- Zgpat (zinc finger, CCCH-type with G patch domain)
- Bcas3 (BCAS3 microtubule associated cell migration factor)
- Yif1b (Yip1 interacting factor homolog B (S. cerevisiae))
- Abca3 (ATP-binding cassette, sub-family A member 3)
- Trpm2 (transient receptor potential cation channel, subfamily M, member 2)
- Dalrd3 (DALR anticodon binding domain containing 3)
- Mprip (myosin phosphatase Rho interacting protein)
- Fsd1 (fibronectin type 3 and SPRY domain-containing protein)
- Actr1b (ARP1 actin-related protein 1B, centractin beta)
- Tubg2 (tubulin, gamma 2)
- B3gat3 (beta-1,3-glucuronyltransferase 3)
- Cidec (cell death-inducing DFFA-like effector c)
- Tmem203 (transmembrane protein 203)
- Prrc2a (proline-rich coiled-coil 2A)
- Megf8 (multiple EGF-like-domains 8)
- Bap1 (Brca1 associated protein 1)
- Sptan1 (spectrin alpha, non-erythrocytic 1)
- Ppp1r12c (protein phosphatase 1, regulatory subunit 12C)
- Pcgf3 (polycomb group ring finger 3)
- Sbf1 (SET binding factor 1)
- Chst10 (carbohydrate sulfotransferase 10)
- Lsm4 (LSM4 homolog, U6 small nuclear RNA and mRNA degradation associated)
- Pitrm1 (pitrilysin metallepetidase 1)
- Ppp2r1a (protein phosphatase 2, regulatory subunit A, alpha)
- Igsf8 (immunoglobulin superfamily, member 8)
- Pkm (pyruvate kinase, muscle)
- Ikbkg (inhibitor of kappaB kinase gamma)
- Fam50a (family with sequence similarity 50, member A)
- Eftud2 (elongation factor Tu GTP binding domain containing 2)
- Rusc2 (RUN and SH3 domain containing 2)
- Vps53 (VPS53 GARP complex subunit)
- Pwp2 (PWP2 periodic tryptophan protein homolog (yeast))
- Stub1 (STIP1 homology and U-Box containing protein 1)
- Vps11 (VPS11, CORVET/HOPS core subunit)
- Eif4g1 (eukaryotic translation initiation factor 4, gamma 1)
- Cmtr1 (cap methyltransferase 1)
- Ccdc124 (coiled-coil domain containing 124)
- Men1 (multiple endocrine neoplasia 1)
- Sh3bp5l (SH3 binding domain protein 5 like)
- Clptm1 (cleft lip and palate associated transmembrane protein 1)
- Sgta (small glutamine-rich tetratricopeptide repeat (TPR)-containing, alpha)
- Btbd2 (BTB domain containing 2)
- Fam32a (family with sequence similarity 32, member A)
- Plekhj1 (pleckstrin homology domain containing J1)
- Dmap1 (DNA methyltransferase 1-associated protein 1)
- Got1 (glutamic-oxaloacetic transaminase 1, soluble)
- Sgsm3 (small G protein signaling modulator 3)
- Polr2e (polymerase (RNA) II (DNA directed) polypeptide E)
- Psmg3 (proteasome (prosome, macropain) assembly chaperone 3)
- Iqsec1 (IQ motif and Sec7 domain 1)
- Htra2 (HtrA serine peptidase 2)
- Kif1a (kinesin family member 1A)
- Ubr4 (ubiquitin protein ligase E3 component n-recognin 4)
- Rab35 (RAB35, member RAS oncogene family)

Study: PMID:29249939
